Gene list: AHR KO MOUSE GSE19411 CREEDSID GENE 1468
Species: Mus musculus
Database: Enrichr library TF Perturbations Followed by Expression
Study: GSE19411
Set type: genes differentially expressed after knockdown, knockout, mutation or overexpression of the named gene
Resource: http://www.ncbi.nlm.nih.gov/geo/

Up-regulated or higher (190):
Abhd4, Agrn, Akr1a1, Aldh9a1, Antkmt, Apod, Apoe, Arl3, Atp1a1, Atp5f1c, Atp5f1d, Atp5mf, Basp1, C1qbp, C4b, Ccnd3, Cd14, Cd151, Cfl1, Chchd10, Cited1, Ckb, Cldn5, Cotl1, Cox4i1,
Cox5a, Cox6b1, Cox7a2, Cox7a2l, Ctsd, Cyb5a, Cyc1, Dct, Ebp, Ech1, Eci2, Eef1b2, Eef1g, Eif3f, Eif3i, Emp3, Ephx1, Ero1a, Fabp5, Fbln5, Fdft1, Fis1, Glul, Gnai2, Gpx4,
Gsn, Gsta1, Gsta2, Gsta4, Gstm1, Gstm5, Hax1, Hexa, Hint1, Hsd17b11, Iah1, Ifi30, Ifitm3, Il10rb, Il5, Itm2c, Jpt1, Lamtor1, Lamtor5, Laptm4b, Lcn2, Ldhb, Lgals3, Map1lc3b, Matn2,
Mien1, Mif, Mpnd, MT2A, Naxe, Ndufa1, Ndufa13, Ndufa2, Ndufa3, Ndufb10, Ndufb11, Ndufb4, Ndufb7, Ndufb8, Ndufb9, Ndufc1, Ndufs8, Ndufv1, Ndufv2, Ndufv3, Nherf1, Nop10, Npy, Nudt16l1, Park7,
Pebp1, Pgd, Phlda1, Plekhb1, Pmel, Polr2k, Ppia, Ppp1ca, Ppp2r1a, Prodh, Psen2, Pmp22, Rab34, Rab38, Rack1, Rbx1, Romo1, Rpl10a, Rpl11, Rpl13, Rpl13a, Rpl14, Rpl18, Rpl19, Rpl23a,
Rpl24, Rpl26, Rpl27, Rpl27a, Rpl28, Rpl3, Rpl34, Rpl35, Rpl35a, Rpl36, Rpl38, Rpl39, Rpl4, Rpl8, Rpl9, Rplp2, Rps10, Rps13, Rps14, Rps15, Rps15a, Rps17, Rps19, Rps20, Rps21,
Rps23, Rps26, Rps27a, Rps28, Rps29, Rps3, Rps4x, Rps5, Rps7, Rps8, Rps9, Rpsa, S100a1, S100b, Scrg1, Sdf2, Sdhb, Selenop, Slc3a2, Slc45a2, Acat2, St6gal1, Tcn2, Tecpr1, Tkt,
Tm7sf2, Tmem160, Tmem176b, Tmem205, Tomm6, Tpi1, Tuba1b, Tyr, Ubald2, Ugt1a10, Uqcc2, Uqcrc1, Use1, Vamp8, Zfyve21

Down-regulated or lower (358):
Abcg2, Acot9, Actg1, Actn4, Actr2, Actr3, Adam10, Adam9, Adgrl4, Adm, Ahnak, Ak3, Akap12, Aldh1a1, Amfr, Ampd3, Angpt2, Ankrd13a, Anp32b, Anp32e, Antxr2, Anxa3, Anxa5, Ap3s1, Apbb2,
Api5, Apln, Arhgef12, Arpc2, Asah1, Atf1, Atp13a3, Atp5f1b, Atp6ap2, Atp6v1a, Atp6v1h, Atp7a, Azin1, B2m, Bag3, Bcl6b, Bst2, Btg1, Cald1, Calm1, Calm2, Calu, Canx, Capn2, Capza1,
Capza2, Cav1, Cav2, Cbfb, Ccl2, Ccn1, Ccn2, Ccng1, Cct2, Cct6a, Cd164, Cd9, Cd93, Cdc42, Cdh2, Cdh5, Cdkn2b, Cfl2, Cggbp1, Chmp5, Chordc1, Clic4, Clint1, Cltc, Cmpk1,
Cnbp, Cnih1, Col18a1, Col4a1, Col4a2, Copa, Copb2, Cpne3, Crct1, Csnk1a1, Ctnna1, Ctsl, Cxcr4, Cyfip1, Ddx1, Ddx3x, Ddx5, Degs1, Dennd5a, Dhx15, Dlg1, Dnaja1, Dnajb9, Dock1, Dock9,
Dstn, Dusp1, Dync1h1, Dync1i2, Dynll1, Edem3, Edn1, Ehd4, Eif4a2, Eif4g2, Elovl5, Emcn, Emp1, Esam, Esd, Esm1, F2r, Fabp4, Fam120a, Fam13b, Fam3c, Fam43a, Fbxw11, Fkbp1a, Fkbp9,
Fn1, Fstl1, Galnt1, Gapdh, Gars1, Gdi2, Gja1, Glud1, Gng11, Gng12, Golga7, Gpc1, Gpc4, Gpx3, Grn, Gsto1, H6pd, Hectd1, Hif1a, Hipk3, Hmga2, Hmgb1, Hmgcs1, Hmgn1, Hmox1,
Hnrnpa2b1, Hnrnpa3, Hnrnph2, Hnrnpk, Hnrnpu, Hsp90ab1, Hspa5, Hspa8, Hspd1, Hsph1, Idh1, Ier3, Ipo7, Itga6, Itgav, Kbtbd2, Kctd12, Klhl9, Kpna2, Lama4, Lamb1, Lamp1, Lamp2, Laptm4a, Larp4b,
Litaf, Lrrc58, Lrrfip1, Lyve1, Map2k1, Map4k3, Map4k4, Marchf6, Marcks, Mbnl1, Mcl1, Mdfic, Metap2, Mmd, Mmp2, Morf4l1, Morf4l2, Mrfap1, Msn, Mtmr6, Mtpn, Myadm, Myh9, Myl6, Myo18a,
Nars1, Nckap1, Ndfip2, Nedd4, Nek7, Nfe2l2, Nid1, Nlk, Npm1, Nptn, Nucb2, Nudt4, Odc1, P4hb, Pacsin2, Pald1, Pcbp2, Pcnp, Pde2a, Pdia3, Pdk4, Pdzrn3, Pgrmc1, Phldb2, Picalm,
Pip4p2, Pitpna, Pkm, Plekha1, Plekha3, Plk2, Plpp1, Pls3, Plxnd1, Ppic, Ppp1cb, Ppp2ca, Ppp4r2, Procr, Pros1, Prss23, Psma3, Psmd1, Psmd2, Ptgds, Ptges3, Pgf, Ptma, Ptp4a1, Ptpn12,
Rab1a, Rab2a, Rab33b, Rab5a, Rab6a, Ralb, Rap1a, Rap1b, Rars1, Rbm17, Rbm3, Rbm7, Rbms1, Rcn2, Rcsd1, Rflnb, Rheb, Rhob, Rhoq, Rnase1, Rnf111, Rnf38, Rps2, Rragc, Rras2,
Rrbp1, Rtn4, S100a11, S100a4, S100a6, Sacm1l, Samd4, Sash1, Scamp1, Sdcbp, Sec16a, Sec23a, Sec24d, Secisbp2l, Selenot, Septin7, Serinc1, Serpine1, Serpine2, Sfr1, Sgk1, Spp1, Sh3bp5, Sh3glb1, Slc30a4,
Slc38a2, Slc71a2, Smad1, Sparc, Sptan1, Sptbn1, Sqstm1, Srpx2, Srsf1, Srsf5, Ssr3, Stt3a, Sumo1, Sumo2, Synpo, Syt4, Tagln2, Taldo1, Tanc1, Tceal8, Tceal9, Tcp1, Tex2, Tfpi2, Tgfbr2,
Thbs1, Tjp1, Tm9sf2, Tm9sf3, Tmed2, Tmsb4x, Tmx1, Tnc, Tnks2, Tnpo1, Tob1, Tor1aip2, Tpm4, Tpp1, Tram1, Tspan6, Ttc13, Tulp4, Tyrp1, Uba1, Ube2g1, Vapa, Vcl, Vcp, Vdac2,
Vim, Vps4b, Wasf2, Wnk1, Wwtr1, Ywhag, Ywhah, Zmpste24
